Gene list: PTPA
Species: Homo sapiens
Database: Enrichr library LINCS L1000 CRISPR KO Consensus Sigs
Set type: genes differentially expressed after knockdown, knockout, mutation or overexpression of the named gene
Resource: https://maayanlab.cloud/sigcom-lincs/#/Download

Up-regulated or higher (244):
ABHD3, ACAN, ADAM9, ADK, AFP, AGAP1, AHR, AHSG, AKR1B1, AKR1C1, AKR1C2, ALB, AMDHD2, AMIGO2, ANKRD11, ANKRD12, AOPEP, APOB, APOD, APOH, ARHGAP29, ARMCX1, ARMCX3, ASGR2, ASPN,
ATP5F1E, ATP5MG, BGN, BRD2, BTG1, BTG3, CA12, CA6, CALML5, CCL20, CCN1, CCN2, CD9, CDH11, CHAC1, CIAO3, CLCN7, CLEC2B, CNIH4, COCH, COL11A1, COL16A1, COL2A1, COL5A1, COL6A3,
COMP, CRY1, CST6, CTSK, CXCL14, CYP1A1, CYP1B1, DCX, DDIT3, DDX21, DEF8, DEGS1, DHRS2, DLC1, DOK5, DSP, EIF1AX, EIF3H, ELOC, EMP1, EMP2, ENAH, ENC1, ENY2, EVI5,
FAM110B, FAP, FGL1, FLG, FN1, FOXD1, FST, FTH1, G0S2, GADD45A, GGH, GLS, GNAS, GNG11, GNG5, GOLT1B, GPR88, GRK2, HERPUD1, HMOX1, HOXC10, HOXC6, HPCA, HSPA1A, HTRA1,
ICAM2, ID3, IER5, IGF1R, IGFBP1, IL17RB, INHBA, INHBB, IPO13, ITGAV, ITGBL1, JAG1, JMJD6, KCNF1, KCTD12, KIF1A, KIF5B, KLF10, KLK5, KLK7, KRT14, KRT15, KRT16, KRT23, KRT5,
LEPROT, LGR4, LIMS1, LMNA, LOX, LOXL2, LPL, LRRC15, LRRFIP1, LUC7L, LYPD1, MAFB, MAFG, MMP1, MPC2, MRPL13, MXRA8, MYC, NCKAP1, NDE1, NFATC3, NNAT, NPEPL1, NUPR1, NVL,
OSBPL8, P4HA1, PCP4, PDLIM4, PDPK1, PECR, PEG10, PELI1, PERP, PFN2, PKIA, PLAAT3, PLEC, PLEKHM1, PLK2, PLOD2, PLPPR1, POSTN, PPP1R14B, PPP1R3C, PTK2B, PTN, PTX3, PXDC1, RABGGTB,
RAMP1, RBP4, RCN3, RGS19, RGS4, RNF115, RNF139, RPF1, RPS27L, RRAGA, RTN2, RTN4, S100A10, S100A2, SCAF4, SCGB1D2, SCGB2A2, SCN3A, SEC61B, SERPINB2, SGCE, SIX1, SIX2, SLC25A14, SLC35D1,
SLC38A1, SMAD7, SMC1A, SNAI2, SNRPG, SNX7, SOX9, SPINK1, SQLE, SRSF10, STAB1, STAG3, STC2, TAGLN3, TFRC, TGFA, TGFBI, THBS1, THBS2, THBS4, TIMM22, TIMM8B, TIMP3, TM4SF1, TMEM45A,
TNFRSF12A, TOB1, TRPS1, TSPYL5, TTR, TUBA4A, TUBB2B, TXNDC9, UBE2E3, VTCN1, WSB1, YBX1, YTHDF1, ZC2HC1A, ZFHX4, ZIC1, ZNF395, ZNF423, ZNF706

Down-regulated or lower (247):
AAGAB, ABHD10, ABLIM1, ACE2, ACTB, ADA2, ADAM28, ADCY3, AGR2, AHSP, AKAP7, AKAP8, ALAS2, ALDH1A1, ALDH1A2, ALDH5A1, ALDH6A1, ALDH9A1, AMD1, ANXA6, APLP2, AQP1, ASF1B, ATP6V1D, BAZ2B,
BCL11A, BEX3, BST2, BTN3A1, BTN3A2, BTN3A3, BUB1, C1R, C1S, CA2, CADPS2, CAPNS1, CARMIL1, CASP1, CASP10, CBX7, CCR2, CD93, CDC20, CDH1, CDH3, CEACAM5, CEACAM6, CES1, CH25H,
CHEK2, CHGB, CLCN3, CLIC2, CNOT4, CNR1, CNTNAP2, COG5, COPS7A, CPA3, CPOX, CPVL, CST3, CTSS, CXCL11, CXCL13, CXCR2, DGLUCY, DHRS11, DIAPH2, DLGAP5, DMTN, DUSP5, EEF1A2, EIF1AY,
EIF2AK1, ELP5, ENO2, ENPP2, EPB42, EPHA1, ERAP2, ERLIN2, ESRP1, FABP7, FBLN5, FBXL5, FGFR3, FIS1, FMO2, FOXN3, FXYD3, FZD5, GABARAPL1, GALC, GALNT12, GALNT7, GANAB, GATM, GIMAP4,
GLUL, GPD1L, GPR18, GRIA2, GSTA1, GSTP1, GYPC, HBB, HCLS1, HMBS, HOPX, IDH1, IDO1, IFI16, IFITM1, IGF1, IGFBP6, IGSF6, IMPA2, INPP4A, JADE2, JARID2, KDM5D, KRT18, L1TD1,
LAMP3, LDLRAP1, LMNB1, LRIG1, LTA4H, LTF, LXN, LY75, MAN1C1, MAP3K5, MAP7, MBOAT7, MFSD6, MMP12, MNDA, MOCOS, MTHFD1, MUC5B, MYCL, MYO5C, NANOG, NDNF, NEBL, NEFH, NELL2,
NES, NFE2L3, NHERF1, NKG7, NLGN4X, NLRP2, NPL, NQO2, NTS, OAZ2, OLFM1, P2RY14, PACSIN2, PAK1, PBX1, PCSK1, PDAP1, PELI2, PGD, PHC1, PIP4K2B, PIP5K1B, PLA2G2A, PLAGL1, PLEK2,
PODXL, PRDX2, PRF1, PRKAG1, PRMT1, PSMB9, PTCH1, PTPRZ1, QDPR, RAB20, RAD23B, RAP1GAP2, RARRES1, RBM47, RHOB, RHOH, RNF125, RNF167, RNF187, SCNN1A, SELENBP1, SELENOP, SELL, SEMA4D, SERPINB6,
SERPINB9, SERPINE2, SFRP1, SHTN1, SIAH2, SLC15A2, SLC22A4, SLC22A5, SLC25A37, SLC27A2, SLC4A1, SLC5A6, SLC6A8, SNCA, SORD, SORL1, SPARCL1, SPINT2, SPRED2, SPRR3, STAR, STOM, STON1, SYT1, TAL1,
TARP, TCAF1, TCN1, TFF1, TFF3, TGM2, TIE1, TLE4, TMPRSS2, TRIB2, TRIM58, TRMT2B, TSC22D1, TSPAN13, UNC13B, VTI1B, VWA8, VWF, WFDC1, XK, XPO7, ZMYM3
